# LINC00968-ASO_G0246430_03-DEGs

Organism: Homo sapiens
Source: Enrichr library FANTOM6 lncRNA KD DEGs
Set type: genes differentially expressed after knockdown, knockout, mutation or overexpression of the named gene
Resource: https://fantom.gsc.riken.jp/6/

Up-regulated or higher (276):
FOXL2NB, SERPINB1, GPR157, CHAC1, DYRK1B, SLC7A5, PIP5KL1, TNFRSF10B, PDGFA, LY6S-AS1, TRIB3, NUDT14, HS1BP3, OGFRL1, DLL3, ALS2CL, ZNF385A, AKAP17A, NABP1, NME3, SERINC2, KRT7, CABYR, HSPB2, RILPL2,
ULK3, GCHFR, STAP2, CBLN3, OCEL1, DTX3, GLI4, PIP4K2C, ZNF419, CTNS, DNAJC4, LRRC17, SLC25A45, ARRDC3, SLC46A1, TRIM22, SLC30A1, FBN1-DT, MCOLN1, SWSAP1, EI24, TGFB2, SESN2, COMTD1, FBXO10,
ASS1, TM7SF2, ADAMTS1, FAM171B, CDA, KRT18, TNNT1, SELENOP, RNF32, AJUBA, TMEM268, GDAP1, MDM2, NAGPA, GASK1B, ATF5, SUSD5, DORIP1, SLC26A6, CDO1, SESN1, FAM217B, NCOA7, TP53INP2, USE1,
SQSTM1, FAM131A, SYNPO, KLF13, JUP, AEN, OSBPL7, NPAS1, TUBB3, BMP4, SMIM1, THAP8, CITED2, RETSAT, CTH, SLC16A6, CMBL, RGN, TP53TG1, ATP2B1-AS1, PODNL1, TEP1, GM2A, BEX1, TMEM179B,
IL6, PLCD4, PDE5A, PLEKHA8, SLC22A15, CREG1, ADAMTS5, ARMC5, PTGS2, ZMAT3, PSORS1C1, PNRC1, MKNK2, PRKX, BRIX1, PTRHD1, ROBO4, CFAP68, RAC2, SEL1L3, KCNJ2, RNASET2, SIRT3, TP53INP1, GGT1,
SPIN3, SLC29A3, RAB27B, ISCU, SLC25A30, DIO2, SCARB1, SERPINE2, RPL13AP20, TIGAR, ASNS, BTG2, QPRT, LMCD1, PGPEP1, KLHDC9, DUSP4, CEBPD, AGBL2, ZNF337, IFI35, YPEL2, DDIT4, CUL7, IL21R,
USP18, KLF4, TMEM198, SDSL, HCLS1, THNSL2, LYPD6B, PNPLA3, RABGGTA, SPATA18, ACSS2, ZNF428, YDJC, VAT1, SEMA3B, GET4, ODC1, PLSCR4, CCDC9B, BBC3, RCOR2, INA, PPME1, TIMP4, ZNF582,
CHPF, SGK1, IFI30, SEMA3F, F10, DHRS3, PAPLN, SMPD3, RSPH3, RAB11FIP1, PFKFB2, GPRC5A, BTBD19, LRIF1, ABCA7, PPP1R3C, ZNF677, FBXO6, SOD2, DKK1, SLC26A11, FDXR, TINAGL1, MRS2, HECTD3,
BAIAP2L1, HSPB2-C11orf52, ICAM1, ABHD14B, RMND5A, GSTO2, INKA2, PLD1, FCHO1, FBXL19, AMIGO2, ORAI3, RBM43, CDKN1C, ANKEF1, MTHFR, TNFRSF14, MXD4, PAMR1, ADM2, SLFN5, CDKN1A, RILP, SARS2, NR1H3,
CHKA, PPP3CA-DT, SLC25A23, UCP2, FTL, PTPRH, UBXN6, GAL3ST4, HRCT1, EPS8L2, TSC22D3, PLTP, CD163L1, ARHGEF5, DTX4, LPAR2, LRRC61, RAB20, IRF7, CHCHD10, PSAT1, TUFT1, AKR7A2, VSIR, FBXW9,
SLC16A4, FLVCR1, SPAAR, DEF6, TNFRSF10C, HDAC10, DLX2, AGRN, PPM1N, SBF1, PTGR1, UGCG, RNF187, FBXL20, TMEM164, JAK3, NUPR1, RARRES2, ZNF667, RHBDF2, PHLDB3, IRF9, TCF21, SRD5A3, AP1G2,
ZNF181

Down-regulated or lower (547):
PASK, MAGI2, EPS15, STK3, FAM111B, APBB2, STAM, MCM10, SUCLG2, CCDC34, PTPRG, C9orf43, SERPINE1, KIF24, TMEM237, ZNF536, H4C11, RFC4, SVIL, MTBP, WWOX, TCF19, MRPL22, CCNE2, ATP2B4,
DPF3, TRIP12, CENPL, FTO, CEP128, ECD, EEF1E1, RAD18, PARP2, H1-1, AAK1, GMPS, SIPA1L3, DCLRE1B, CDK2, CEP83, SDCCAG8, MIR4479, ELK3, H2BC21, CHM, KIF20B, MCM8, NDUFV2, TBC1D32,
RHBDD1, PTTG1, DIAPH3, SPRY4-AS1, LIN7A, GMNN, PRKACB, TTC23, ARHGAP5, ZNF285, RCAN1, MTHFD1, E2F8, PDS5B, CACNA1A, LAMA3, SGO2, MSH6, GCNT1, CENPC, POLR2B, MYH10, NET1, SCAPER, CDK1,
FIGNL1, NR2F2-AS1, KYAT1, HNRNPK, SCMH1, MIR100HG, TRAIP, RPTOR, QTMAN, DOCK4, MAP4K5, FUT8, GALNT14, PCED1B, ERLIN1, HNRNPD-DT, NUP54, RAD54B, EEF1AKMT2, TCHP, GFPT2, POLD3, GRB10, RAD54L, TSPAN15,
SPC25, MAP3K4, THSD4, LCLAT1, RNF121, INKA1, AKTIP, CPAP, IQCC, H3C15, BBS5, FAM180A, RIF1, H2AC7, EPN2, PPP6R3, CKLF-CMTM1, SP140L, LINC00968, KNTC1, RFC3, SCFD2, CENPK, MDC1, MIR3143,
CDK5RAP2, CNTRL, MGAT5B, POLA2, MYCBP2, MTFR2, MRE11, TRMT2B, DSN1, NUP85, ALKBH3, CSNK1G1, YEATS2, NCOA2, SPDL1, KCNK2, ZNF367, AGK, VTI1A, PACRGL, IFT80, CLSPN, FANCL, FBLN7, NUP214,
COMMD10, RPSAP52, MACROD2, SUV39H2, DNAJC13, STEEP1, SUGP2, GAS2L3, CDK15, CBX2, FRYL, LRCH1, MICAL2, DAAM1, RAD51B, CTDSPL2, KIF15, FOXC2, KCNE4, CACNA1C-IT2, USP37, BCL2, AHI1, NLGN1, KIAA0586,
PMF1-BGLAP, LIN52, LINC01590, DNA2, FEN1, DTL, RTTN, CEP57L1, COL4A5, KIF16B, CWF19L2, BBS9, SMC2, CADM1, NSD2, LMO7, NDC1, H2BP1, DPYD, HS3ST5, ENTPD1-AS1, MSH2, UNG, ATAD2, FAM135A,
NEGR1, TDP1, ZFHX3-AS1, MAGI3, HUNK, SLC4A8, H2BC11, PRKG1, CNTLN, MIR301B, UPRT, SAMD12, JAM2, LOC374443, ZNF283, RASAL2, CELF2, CENPF, MCM2, QKI, ATXN1, CENPQ, HELLS, RPL39L, QTGAL,
CDC45, N4BP2L2, H4C3, GPR137C, CWC27, TENM2, MMS22L, LOXL1-AS1, CDC6, DOCK7, CENPO, PITPNC1, BKGD, POLR3C, HADHA, POPDC3, WDR76, SMG1P3, EHBP1, DDIAS, DYNC2H1, DYRK4, CHRM3, PLEKHA5, RMI1,
MAD2L1, HDAC8, PMF1, RGS4, TNC, TNIP1, CSPP1, EPM2A, ADAMTS12, FMN1, CDC7, SMG1P1, BTBD9, CKLF, CAMK4, GUCY1A2, IST1, KIF11, GLYATL2, CMAHP, BCAS3, ATP5MK, NAALADL2, CBX5, PCSK5,
CEP170, PER3, ZNF407, RFX8, ALPK1, FANCA, RTKN2, NPIPB5, BRCA2, CPS1, HAUS6, TRIM25, ATL2, FARS2, BLTP1, FANCB, THAP4, CEP295, LARP4, GHDC, NCAPD3, TMEM80, CRADD, FBXW4, SPIDR,
RUVBL1, HAUS8, NOX5, DOP1B, ZCCHC7, CCP110, SLC16A7, SMG1P5, OPHN1, LOC105376156, DDX46, UGGT2, ATAD5, GPR107, TMEM135, KLF12, MNAT1, EEPD1, SMC1A, SAMD5, TRPS1, AP2B1, LPCAT3, OTUD4, CASD1,
PRKAA2, FKBP5, STIM1, RNLS, TMEM131L, ALG14, C5, CROCCP3, H4C8, H2BC5, CHSY3, EBF1, UPF2, THADA, ARL3, KCNQ5, SCN9A, DROSHA, CDKAL1, UBE2T, PAQR4, CKS1B, ZNF519, TDRD7, ARB2A,
ATP11A, INTS7, SRBD1, H2BC4, PPP2R3A, WDHD1, H3C4, ACTN4, SLF1, TBC1D5, TMEM116, DLEU7-AS1, NCAPG2, FANCG, DHFR, ZGRF1, MARCHF3, CENPP, AIRIM, RANBP17, HAS2, CKAP2L, COG5, TRPC6, RAP1GDS1,
ULK4, SFMBT1, ABHD17C, UBL7-DT, PBK, BLM, ZDHHC21, H1-3, REXO5, ADK, NDUFS4, ADAMTS3, SPATA6, SNCAIP, AKR1C1, DPY19L2, TRAF2, FGF5, BOLA1, POLE2, BNC2, PRR4, ANTXR1, BRIP1, RAI14,
STK11IP, PNPT1, MDM4, GPHN, UBE3D, WDPCP, GBP3, FAM174A, FAM13B, MINDY2, USP15, LINC01278, COL27A1, FANCM, SH3RF3, STAU2, WDR70, FGF1, FRMD5, CDK14, PCNX2, NID1, FAM168A, HIBCH, NCOA1,
ANKRD16, ZDHHC17, NPAT, MIR924HG, USP54, CEP63, FER, KLHL13, FIRRM, MIPOL1, LYPD6, PRIM2, POLA1, ARHGAP22, PSMC3IP, LOC401312, CEP20, KIF14, EIF4E, NT5DC3, FCRLB, CEP290, APOOL, WLS, GRIA1,
CEP162, PDE8A, RBBP8, CENPU, HAT1, PABIR3, C5orf34, TTF2, IMPA1, PIGK, PEAK1, SENP7, NCAM1, CD274, XRCC2, FANCD2, PIBF1, SUCLG1, RBMS3, CLEC2D, CHAF1B, ANO10, VEPH1, MORC4, ANO4,
ELP4, SH3RF2, ARL6IP6, VRK1, AUNIP, TMSB15B, KNL1, H2BC18, SCLT1, CORIN, JAM3, EGR1, MB21D2, VPS13B, IMMP2L, RSRC1, HAUS1, SPAST, SPA17, NUP205, TRIO, ARL13B, POLR3G, H3C12, KIRREL3,
BTN2A2, PIGL, TMED8, TTC32, BRCA1, ROBO1, PIGU, CASP8AP2, CIRSR, NDUFAF2, WRNIP1, ROCK1, EFCAB11, TRERF1, HSPA12A, NREP, SYT14, SCARNA7, TMOD2, JUN, CCBE1, SASS6, NEMP1, ZRANB3, NKX2-6,
LPP, NFASC, RMI2, XRCC3, RGMB, CSTPP1, FBXO11, SENP2, ARHGAP24, CDKN2B-AS1, CEP152, MIS18A, TNRC6A, NOTCH3, STMN1, VIRMA, NALF1, SEMA3A, MIR3193, HACD4, CHAF1A, FBXL7
